CPC014 MCF7 24H-ei-231-10.0
Homo sapiens, Enrichr library LINCS L1000 Chem Pert

Set type: genes differentially expressed after treatment with a drug or compound
Resource: https://clue.io/

Up-regulated or higher (133):
COPZ1, PTPN21, NCK1, TG, DNMT1, BRD3OS, PCMT1, MTMR7, CTTN, FKBP1A, AGO2, HNRNPA3, TALDO1, TBC1D1, MEIS3P1, PLPP3, DBI, ZNF821, COMMD8, MT1G, GOLT1B, CHD8, MIA2, CXCR5, HACL2,
CNPY3, PLXNB2, COL16A1, UBR7, CLCNKB, PRDM2, NR0B1, NFIB, UCP3, NRIP3, HSPA13, ETF1, GYG2, GCLC, ACO2, TXNRD1, PRKX, JUN, OSBPL7, PPP1R17, SFRP1, PRPF18, SYNRG, LAX1, IFT122,
TAPBPL, ITGB6, TCP10L, KCND3, EBLN2, SRSF11, CAPN10, CCND2, CLU, PLPBP, CEP164, C3orf18, ITGA2B, AOX1, RENBP, HUS1, ZNF365, KIF15, ZWILCH, ZXDB, PRNP, ZWINT, ALDH3A2, CD320, ITPR1,
COL4A3, CEP68, GABPB1, NCR3, NBR1, CCDC30, HUNK, ITGA4, CACNA1G, IDH3G, ATN1, TDRD3, LHCGR, MTA1, RTN3, INO80B, CA3, KRT14, ARID4B, IMPG1, MVB12B, MAP2K2, CTSE, ZNF83, CPSF4,
KRIT1, OR7A5, CTNNAL1, AKAP13, ITCH, ENPP4, FSD1, KRT84, DICER1, ENSA, H2BC8, KRT31, HAVCR1, DTNA, IQSEC3, NR0B2, NPDC1, XBP1, ZXDC, ACAA2, PGGT1B, NRP2, PPFIBP2, POU3F1, PGAM1,
TANC2, NPR1, AKIRIN2-AS1, IDH3B, GTF2H2B, IL13RA1, IL6ST, KCNQ2

Down-regulated or lower (87):
- ABCF3 (ATP binding cassette subfamily F member 3)
- ACOX1 (acyl-CoA oxidase 1)
- ACRV1 (acrosomal vesicle protein 1)
- ADH7 (alcohol dehydrogenase 7 (class IV), mu or sigma polypeptide)
- ADRB3 (adrenoceptor beta 3)
- ALX3 (ALX homeobox 3)
- APOC4 (apolipoprotein C4)
- APOD (apolipoprotein D)
- APOE (apolipoprotein E)
- APOOL (apolipoprotein O like)
- ARFIP2 (ARF interacting protein 2)
- ARMCX6 (armadillo repeat containing X-linked 6)
- ASGR2 (asialoglycoprotein receptor 2)
- ASH1L (ASH1 like histone lysine methyltransferase)
- ASIC2 (acid sensing ion channel subunit 2)
- ATP6V0A2 (ATPase H+ transporting V0 subunit a2)
- ATXN7L1 (ataxin 7 like 1)
- BBS4 (Bardet-Biedl syndrome 4)
- BBX (BBX high mobility group box domain containing)
- BIRC3 (baculoviral IAP repeat containing 3)
- BPESC1 (blepharophimosis, epicanthus inversus and ptosis candidate 1)
- BRCA2 (BRCA2 DNA repair associated)
- C2CD2L (C2CD2 like)
- CACNA1I (calcium voltage-gated channel subunit alpha1 I)
- CACNA2D1 (calcium voltage-gated channel auxiliary subunit alpha2delta 1)
- CASP2 (caspase 2)
- CD7 (CD7 molecule)
- CELA2B (chymotrypsin like elastase 2B)
- CEP135 (centrosomal protein 135)
- CIB2 (calcium and integrin binding family member 2)
- CNTNAP1 (contactin associated protein 1)
- COL8A1 (collagen type VIII alpha 1 chain)
- CTSH (cathepsin H)
- DAXX (death domain associated protein)
- DHRS2 (dehydrogenase/reductase 2)
- DICER1 (dicer 1, ribonuclease III)
- DNAH17 (dynein axonemal heavy chain 17)
- DNAJC4 (DnaJ heat shock protein family (Hsp40) member C4)
- DOCK6 (dedicator of cytokinesis 6)
- DOK2 (docking protein 2)
- DPYD (dihydropyrimidine dehydrogenase)
- DTX3 (deltex E3 ubiquitin ligase 3)
- DUSP4 (dual specificity phosphatase 4)
- EGFR (epidermal growth factor receptor)
- EGR4 (early growth response 4)
- ELOC (elongin C)
- EPB41L1 (erythrocyte membrane protein band 4.1 like 1)
- ESRRA (estrogen related receptor alpha)
- EVA1B (eva-1 homolog B)
- FAM193A (family with sequence similarity 193 member A)
- FBXW7 (F-box and WD repeat domain containing 7)
- FPR3 (formyl peptide receptor 3)
- FRMPD4 (FERM and PDZ domain containing 4)
- FXR1 (FMR1 autosomal homolog 1)
- GORASP2 (golgi reassembly stacking protein 2)
- GPD2 (glycerol-3-phosphate dehydrogenase 2)
- GTF2E2 (general transcription factor IIE subunit 2)
- GULP1 (GULP PTB domain containing engulfment adaptor 1)
- HCG4B (HLA complex group 4B)
- HEMK1 (HemK methyltransferase 1, mitochondrial release factors N(5)-glutamine)
- HOXA10 (homeobox A10)
- IARS2 (isoleucyl-tRNA synthetase 2, mitochondrial)
- ME2 (malic enzyme 2)
- MFNG (MFNG O-fucosylpeptide 3-beta-N-acetylglucosaminyltransferase)
- NALF2 (NALCN channel auxiliary factor 2)
- PLEKHJ1 (pleckstrin homology domain containing J1)
- PRB1 (proline rich protein BstNI subfamily 1)
- PRDX6 (peroxiredoxin 6)
- PUM2 (pumilio RNA binding family member 2)
- PVRIG (PVR related immunoglobulin domain containing)
- RAB11B (RAB11B, member RAS oncogene family)
- RAB27A (RAB27A, member RAS oncogene family)
- RPS6 (ribosomal protein S6)
- SKIC2 (SKI2 subunit of superkiller complex)
- SLC25A16 (solute carrier family 25 member 16)
- ST3GAL5 (ST3 beta-galactoside alpha-2,3-sialyltransferase 5)
- TNIP1 (TNFAIP3 interacting protein 1)
- TOP2A (DNA topoisomerase II alpha)
- TRMT5 (tRNA methyltransferase 5)
- USP14 (ubiquitin specific peptidase 14)
- VPS28 (VPS28 subunit of ESCRT-I)
- WDR26 (WD repeat domain 26)
- WIPI1 (WD repeat domain, phosphoinositide interacting 1)
- ZNF839 (zinc finger protein 839)
- ZSCAN12 (zinc finger and SCAN domain containing 12)
- ZSCAN16 (zinc finger and SCAN domain containing 16)
- ZYX (zyxin)
